Gene set: CPC007 HT29 6H-stock1s-53863-10.0
Species: Homo sapiens
Database: Enrichr library LINCS L1000 Chem Pert
Set type: genes differentially expressed after treatment with a drug or compound
Resource: https://clue.io/

Up-regulated or higher (33):
ACTG1, ACTL7A, AGRN, ALDH3A1, ALDH3A2, ALDOB, ARL2BP, BATF, BNC2, CAPRIN1, CD93, CDKN1B, CLEC16A, DTNA, EDEM3, GJB3, GJB5, HAVCR1, HEMK1, HLTF, HNRNPUL2, HSPG2, KIAA0509, MIF, NEU2,
NOTCH1, NPM1, NR3C1, OR1D2, PTK2B, SMC1A, TCF12, ZNF232

Down-regulated or lower (8):
EYA2 CENPN DBI GPR137 CDK18 EIF1AX AKAP13 TMCO1
